Set: CPC007 MCF7 6H-ncgc00188536-01-10.0
Species: Homo sapiens
Database: Enrichr library LINCS L1000 Chem Pert
Set type: genes differentially expressed after treatment with a drug or compound
Resource: https://clue.io/

Up-regulated or higher (108):
ABCD3 ADAM10 ADH5 AGL AGO2 AK2 AKR1B1 ALDH18A1 APEH APMAP AQP8 ARHGAP33 ARHGAP35 ARID5B ARL6IP1 ARPC4 ASRGL1 ATN1 ATP11B BAP1 BATF BAZ2A BCKDK BCL10 BCLAF1
C5 CACNG4 CACNG5 CALM3 CARMIL1 CASP6 CCDC144A CCL25 CCR9 CD40 CD44 CDC14B CFH CHD8 CHMP1B CIB2 CLDN7 CNTN1 COLGALT2 COPZ2 CPS1 CYTH1 DDX28 DGCR11 DHRS7
DICER1 DKFZP434A062 DPM2 DPYSL3 DSG2 DUSP5 ECD EIF1AX EIF4E EN1 ENPP1 ENSA EPN2 EPOR ESR1 FBXL12 FOXC2 GABRB3 GLP2R GOLGA2 GULP1 HEMK1 HNF4G HOMER2 HSP90B1
HSPH1 HYMAI IGHM ITGA5 ITGA6 ITGB5 JPT2 KAT6A KIF18B LAP3 LINC03124 LOXL1 MBNL1 MELK NOX4 OTOF P4HA2 PCLAF PKP3 PLS1 PRKAG2 PTK2B SIRT3 SMYD3 SNX6
SSBP2 SYK TAFAZZIN UBE2C UTP14A ZC3H7B ZNF132 ZNF586

Down-regulated or lower (33):
- QTGAL (queuosine-tRNA galactosyltransferase)
- DSP (desmoplakin)
- FERMT2 (FERM domain containing kindlin 2)
- P2RY2 (purinergic receptor P2Y2)
- NRSN2 (neurensin 2)
- APOBEC3A (apolipoprotein B mRNA editing enzyme catalytic subunit 3A)
- ATXN2 (ataxin 2)
- P2RY14 (purinergic receptor P2Y14)
- CASP10 (caspase 10)
- ALOX5AP (arachidonate 5-lipoxygenase activating protein)
- NRTN (neurturin)
- PMS2P5 (PMS1 homolog 2, mismatch repair system component pseudogene 5)
- TAF6 (TATA-box binding protein associated factor 6)
- NQO2 (N-ribosyldihydronicotinamide:quinone dehydrogenase 2)
- LLPH (LLP homolog, long-term synaptic facilitation factor)
- INPP5B (inositol polyphosphate-5-phosphatase B)
- RBCK1 (RANBP2-type and C3HC4-type zinc finger containing 1)
- TSR3 (TSR3 ribosome maturation factor)
- NRXN2 (neurexin 2)
- DTNA (dystrobrevin alpha)
- CYP1A2 (cytochrome P450 family 1 subfamily A member 2)
- H2AC16 (H2A clustered histone 16)
- PREPL (prolyl endopeptidase like)
- ELK4 (ETS transcription factor ELK4)
- ANK1 (ankyrin 1)
- PDE4DIP (phosphodiesterase 4D interacting protein)
- KCNJ12 (potassium inwardly rectifying channel subfamily J member 12)
- CD68 (CD68 molecule)
- TLE6 (TLE family member 6, subcortical maternal complex member)
- ATP9A (ATPase phospholipid transporting 9A)
- IDH3A (isocitrate dehydrogenase (NAD(+)) 3 catalytic subunit alpha)
- PPBP (pro-platelet basic protein)
- OCM2 (oncomodulin 2)
